Organism: Homo sapiens
Source: Harmonizome dataset LINCS L1000 CMAP Signatures of Differentially Expressed Genes for Small Molecules
Set type: small molecule perturbation
Association: gene-small molecule associations by differential expression of gene following small molecule perturbation
Measurement: gene expression by L1000 assay

Increased expression (100):
- SSBP2 (single stranded DNA binding protein 2)
- DNAJC12 (DnaJ heat shock protein family (Hsp40) member C12)
- LGALS1 (galectin 1)
- PRNP (prion protein (Kanno blood group))
- TMED2 (transmembrane p24 trafficking protein 2)
- NTRK2 (neurotrophic receptor tyrosine kinase 2)
- CTSG (cathepsin G)
- MAOA (monoamine oxidase A)
- AGR2 (anterior gradient 2, protein disulphide isomerase family member)
- NR2F2 (nuclear receptor subfamily 2 group F member 2)
- TOX3 (TOX high mobility group box family member 3)
- PCK2 (phosphoenolpyruvate carboxykinase 2, mitochondrial)
- MYO6 (myosin VI)
- CYP1B1 (cytochrome P450 family 1 subfamily B member 1)
- 1060P11.3
- S100P (S100 calcium binding protein P)
- CEACAM5 (CEA cell adhesion molecule 5)
- PTN (pleiotrophin)
- SRGN (serglycin)
- MBNL2 (muscleblind like splicing regulator 2)
- VIM (vimentin)
- SHMT2 (serine hydroxymethyltransferase 2)
- CCNG2 (cyclin G2)
- ACE2 (angiotensin converting enzyme 2)
- DCN (decorin)
- SLC39A8 (solute carrier family 39 member 8)
- DNAJB9 (DnaJ heat shock protein family (Hsp40) member B9)
- MGP (matrix Gla protein)
- CHIC2 (cysteine rich hydrophobic domain 2)
- PTGDS (prostaglandin D2 synthase)
- H1-0 (H1.0 linker histone)
- PDIA4 (protein disulfide isomerase family A member 4)
- GNAS (GNAS complex locus)
- PNKP (polynucleotide kinase 3'-phosphatase)
- SEL1L3 (SEL1L family member 3)
- RSL24D1 (ribosomal L24 domain containing 1)
- LIMCH1 (LIM and calponin homology domains 1)
- CCL19 (C-C motif chemokine ligand 19)
- CDH11 (cadherin 11)
- EIF4EBP1 (eukaryotic translation initiation factor 4E binding protein 1)
- PSAT1 (phosphoserine aminotransferase 1)
- PON3 (paraoxonase 3)
- NPY1R (neuropeptide Y receptor Y1)
- GMPR2 (guanosine monophosphate reductase 2)
- MAP7 (microtubule associated protein 7)
- GPM6A (glycoprotein M6A)
- CHAC1 (ChaC glutathione specific gamma-glutamylcyclotransferase 1)
- CLDN4 (claudin 4)
- TBC1D9 (TBC1 domain family member 9)
- CTH (cystathionine gamma-lyase)
- SERPINB5 (serpin family B member 5)
- BEX1 (brain expressed X-linked 1)
- SPART (spartin)
- EPHA3 (EPH receptor A3)
- IGKC (immunoglobulin kappa constant)
- GRIA2 (glutamate ionotropic receptor AMPA type subunit 2)
- LXN (latexin)
- DCLK1 (doublecortin like kinase 1)
- GABRP (gamma-aminobutyric acid type A receptor subunit pi)
- UGT2B28 (UDP glucuronosyltransferase family 2 member B28)
- GOT1 (glutamic-oxaloacetic transaminase 1)
- CLC (Charcot-Leyden crystal galectin)
- TPD52L1 (TPD52 like 1)
- YARS1 (tyrosyl-tRNA synthetase 1)
- CXCL5 (C-X-C motif chemokine ligand 5)
- CEACAM6 (CEA cell adhesion molecule 6)
- CLIC4 (CLIC family member 4)
- OAT (ornithine aminotransferase)
- STX1A (syntaxin 1A)
- SAT1 (spermidine/spermine N1-acetyltransferase 1)
- GFPT1 (glutamine--fructose-6-phosphate transaminase 1)
- LTF (lactotransferrin)
- SRC (SRC proto-oncogene, non-receptor tyrosine kinase)
- TRIM2 (tripartite motif containing 2)
- RNF167 (ring finger protein 167)
- STC2 (stanniocalcin 2)
- HERPUD1 (homocysteine inducible ER protein with ubiquitin like domain 1)
- TPD52 (tumor protein D52)
- DDIT4 (DNA damage inducible transcript 4)
- ASNS (asparagine synthetase (glutamine-hydrolyzing))
- ALCAM (activated leukocyte cell adhesion molecule)
- NUPR1 (nuclear protein 1, transcriptional regulator)
- ADD3 (adducin 3)
- REEP1 (receptor accessory protein 1)
- PSD3 (pleckstrin and Sec7 domain containing 3)
- NEBL (nebulette)
- SLC7A11 (solute carrier family 7 member 11)
- CTSW (cathepsin W)
- WIF1 (Wnt inhibitory factor 1)
- G0S2 (G0/G1 switch 2)
- SCGB2A2 (secretoglobin family 2A member 2)
- RETREG1 (reticulophagy regulator 1)
- CA2 (carbonic anhydrase 2)
- SOX9 (SRY-box transcription factor 9)
- JUND (JunD proto-oncogene, AP-1 transcription factor subunit)
- COL3A1 (collagen type III alpha 1 chain)
- GRB14 (growth factor receptor bound protein 14)
- MPO (myeloperoxidase)
- MMP12 (matrix metallopeptidase 12)
- ATF4 (activating transcription factor 4)

Decreased expression (47):
ACTG2, AHNAK2, AKR7A2, BCL6, BTK, CADM1, CAV1, CAVIN1, CCNF, CX3CR1, EPAS1, GLUL, HAL, IFI16, IFRD2, IGF2BP3, IL13RA2, KCNMA1, KLK11, LOC100505650, LPL, LYPD1, MEIS2, MMD, MSLN,
MUC16, NBL1, NGRN, PDZD2, PIK3CD, PTGS1, RBPMS, SLC2A5, SLPI, SPARC, ST6GAL1, SYNGR3, TAGLN, TCF3, TMEM158, TMEM164, TMOD1, TNFSF4, TRIM29, UCHL1, WT1, XIST

Gene set: BRD-K64642496_-666_AGS_6.0_h_40.0_um
